# CPC013 NPC 24H-BRD-K44540157-10.0

Organism: Homo sapiens
Source: Enrichr library LINCS L1000 Chem Pert
Set type: genes differentially expressed after treatment with a drug or compound
Resource: https://clue.io/

Up-regulated or higher (80):
ADAP1, AHCYL2, APOOL, ARHGAP28, ATXN1, C2CD2, CCDC30, CCL5, CD80, CEBPZ, COPS7B, CSK, CYP1A2, CYP51A1, DAXX, DNMT1, DNTTIP2, DTX2, ESR1, FBLN2, GMNN, GSAP, HUNK, HUS1, IFNW1,
IGHM, INTS9, IPO7, IPO9, IPPK, ITIH4, KAT7, KAT8, KHDRBS3, KIF22, KLHL9, KRIT1, LIMCH1, MAU2, MLEC, MTCL1, NASP, NEU2, NFIB, NOX1, NOX4, NPR1, NPRL3, OCEL1, PCBD1,
PDE4DIP, PIP, PIP4K2A, PKLR, PPP1R14B, PRAMEF11, PRELP, PRNP, PRUNE1, PSMD10, PSORS1C2, PTMA, PUS7L, RFX1, SEC63, SFRP1, SIGLEC8, SPICE1, SRC, SYNRG, TBC1D1, TBX2, TDRD3, TJAP1, TSKU,
WNT7A, WSB1, WSB2, XK, YIPF1

Down-regulated or lower (40):
IARS2, DHRS2, ADCY2, FZD1, AP3S2, UTP14A, ZNF862, HHEX, DEPDC5, ALDOB, PSMC6, GLP2R, GPRASP3, CORIN, STIMATE, TGFBR2, GAPDH, LSR, COL8A1, CADM4, ATXN7L1, LINC00574, ARHGAP35, CEP83, APBB2,
PEG3, BABAM2, CTNNA1, FAM149B1, H4C4, BCLAF1, URI1, KIF14, CD6, CDK16, STAMBP, CREB1, ASMT, DNAH17, CD320
